18β-Glycyrrhetinic acid_A498
Homo sapiens, Harmonizome dataset Tahoe Therapeutics Tahoe 100M Perturbation Atlas

18β-Glycyrrhetinic acid perturbation in A498 cell line (Tahoe Therapeutics)

Set type: drug perturbation
Association: gene-drug perturbation associations by differential expression of gene following drug perturbation
Measurement: gene expression by RNA-seq

Increased expression (100):
FRMD4A, VIM, TMSB10, B2M, FTL, SPARC, TPT1, HLA-B, CD44, SCD, IGFBP3, MT2A, RABGEF1, EXT1, RPL37A, CALU, HSP90AA1, RND3, HLA-A, AKAP9, ZSWIM6, TFPI, RAI14, RPL23, RPL26,
RACK1, RPS19, RPL31, EIF1, RPS8, RPL34, HSPA5, DCBLD2, RPL12, RPS27A, HM13, RPL19, ASPH, RPL35A, RPS3, LMNA, GAPDH, RPL37, NAV2, PALM2AKAP2, PLOD2, IFITM3, ARL4C, TTC3, RPS24,
IFI6, GOLGB1, RPS17, HLA-C, KYNU, RPL27, ARIH1, CALR, EHBP1, SFTPA2, PLIN2, CTSD, RPS21, EXOC4, IFI44L, KCNMA1, LOC112694756, RPL9, IMMP2L, CD63, APOL1, SP100, ABL2, LYST, RPL11,
IFI27, PPIB, TUBB4B, CSNK1A1, LDHA, INTS6, FAM107B, RPS4X, RPS12, TANC2, RRBP1, ACTG1, CHCHD2, ZBTB20, RSL1D1, HDAC9, GLIS3, RPL28, BLZF1, RPS13, SSR3, MYO1E, CAVIN1, RPL7A, DOCK5

Decreased expression (100):
CSF1, GLS2, CXCL8, PABPC1, SERPINE1, SPAG9, ANKRD33B, MDM2, OSBPL3, CCL2, DENND2B, CADM1, EPS8, UGCG, NRIP1, ADAM9, PTBP3, SOD2, KMT2E, NFKBIA, LRRFIP2, MARCHF6, ADAM17, RTN4, ANKRD10,
USP3, PTPRJ, YWHAQ, WAC, XPO1, FNDC3B, G0S2, RUNX1, TBL1XR1, PALS2, HNRNPA2B1, ARHGAP26, VCAM1, SP3, SRPK2, DDIT4, MAP3K2, SBF2, MYH9, TOP2A, AKT3, ITGAV, ZFP36L1, SLMAP, QKI,
INSIG1, YWHAG, KDM6A, CXCL3, RBM39, FMNL2, CCNL1, RIPK2, UBE2G1, EML4, UBA6, SPATS2L, ICAM1, ANXA5, TNFRSF10B, DHX9, PLPP3, LUC7L2, ACBD3, TFG, RNASE1, PPP2R2A, ECPAS, BIRC3, DYRK1A,
AZIN1, AFTPH, ANLN, NRP2, RBPJ, PPP1CB, ELF3, MYO1B, PPP1R15B, NR3C1, HSP90AB1, MATR3, LYN, SMG7, PRRC1, CPEB2, RAP1B, LCOR, RNF145, STOM, FXR1, SETD5, ATP1B1, CNOT4, EPB41L2
